# CPC020 VCAP 6H-BRD-K06009608-10.0

Organism: Homo sapiens
Source: Enrichr library LINCS L1000 Chem Pert
Set type: genes differentially expressed after treatment with a drug or compound
Resource: https://clue.io/

Up-regulated or higher (38):
- ACSBG1 (acyl-CoA synthetase bubblegum family member 1)
- ADAMTS7 (ADAM metallopeptidase with thrombospondin type 1 motif 7)
- AFF1 (ALF transcription elongation factor 1)
- ALG8 (ALG8 alpha-1,3-glucosyltransferase)
- APMAP (adipocyte plasma membrane associated protein)
- APOOL (apolipoprotein O like)
- ARHGAP28 (Rho GTPase activating protein 28)
- ARHGEF3 (Rho guanine nucleotide exchange factor 3)
- ARTN (artemin)
- ASIC2 (acid sensing ion channel subunit 2)
- ATF4 (activating transcription factor 4)
- ATXN2L (ataxin 2 like)
- CALU (calumenin)
- CASP10 (caspase 10)
- CASP6 (caspase 6)
- CCDC33 (coiled-coil domain containing 33)
- CCDC40 (coiled-coil domain 40 molecular ruler complex subunit)
- CDC14B (cell division cycle 14B)
- CENPS (centromere protein S)
- COPE (coat protein complex I subunit epsilon)
- DSG2 (desmoglein 2)
- DYRK2 (dual specificity tyrosine phosphorylation regulated kinase 2)
- GIT2 (GIT ArfGAP 2)
- GP2 (glycoprotein 2)
- HDAC6 (histone deacetylase 6)
- HLA-DRA (major histocompatibility complex, class II, DR alpha)
- HLF (HLF transcription factor, PAR bZIP family member)
- IER3IP1 (immediate early response 3 interacting protein 1)
- ITGA7 (integrin subunit alpha 7)
- KAT2B (lysine acetyltransferase 2B)
- MNAT1 (MNAT1 component of CDK activating kinase)
- PPIL2 (peptidylprolyl isomerase like 2)
- PPP1R14B (protein phosphatase 1 regulatory inhibitor subunit 14B)
- STK10 (serine/threonine kinase 10)
- TCF12 (transcription factor 12)
- TMEM38B (transmembrane protein 38B)
- TMEM97 (transmembrane protein 97)
- ZNF148 (zinc finger protein 148)

Down-regulated or lower (16):
- MACF1 (microtubule actin crosslinking factor 1)
- FAM234B (family with sequence similarity 234 member B)
- AP2S1 (adaptor related protein complex 2 subunit sigma 1)
- ADRA1A (adrenoceptor alpha 1A)
- ISL1 (ISL LIM homeobox 1)
- IL16 (interleukin 16)
- MAPKAPK2 (MAPK activated protein kinase 2)
- EHD3 (EH domain containing 3)
- WASHC3 (WASH complex subunit 3)
- ARAP2 (ArfGAP with RhoGAP domain, ankyrin repeat and PH domain 2)
- MPZL1 (myelin protein zero like 1)
- CHD3 (chromodomain helicase DNA binding protein 3)
- DTL (denticleless E3 ubiquitin protein ligase adapter)
- BAZ2A (bromodomain adjacent to zinc finger domain 2A)
- DSP (desmoplakin)
- JPT2 (Jupiter microtubule associated homolog 2)
